FAU
Homo sapiens, CM4AI KOLF21J CRISPRi Gene Perturbation Atlas, Harmonizome

Up-regulated genes (245):
A3GALT2, PCDHGA12, IFI6, MESD, DCST1, PFN4, SOS1, CYP26A1, POMC, ELOVL3, CD19, LRRN4CL, IRF8, HTD2, UTS2, EXOC1L, SENP6, KCNK16, AIFM1, PROB1, KCP, PANO1, C22orf42, PLIN2, CAPS,
HES2, VSIR, SPINK8, CDK15, CTXN2, APLN, MNAT1, RECQL, SLC35F2, ADAMTSL2, H3C1, ANKS4B, YY2, HTR4, TSGA10IP, FAM81B, NOD1, LGR5, ENTPD8, SPOCK2, LGALS1, CCDC121, TRIP4, LRRC43, ZBTB8B,
NTRK1, SFXN2, LRRC38, CFAP52, PEAK3, BRINP2, MUC6, KCNH3, C11orf16, AADACL3, TMOD4, ARPC1A, SPINK6, H2BC7, FBXL5, CLEC19A, RTL5, TIE1, KLHL35, CCDC184, DCT, EFCAB13, PRSS36, SLC11A2, CLDN2,
PHF24, GRIN2C, NPAS4, SERF1A, CRYGA, EPHA3, LRG1, CDH15, ERFE, MUSTN1, ZBTB38, MLC1, TSPAN8, GTSF1, RAB3IL1, STKLD1, H1-10, CTSW, SLC15A5, OR5AN1, FGF9, RGS8, VN1R1, LTN1, PRM1,
MS4A5, C2orf66, SCN3A, SH2D4B, STAT5A, GPR62, XCR1, UPB1, OR2AT4, B3GNT8, FAM227B, LIG4, SFRP4, RIN1, LUZP4, TBATA, FNDC7, MYOZ2, OXER1, RAD51AP2, RUNDC3A, CPLX4, COL17A1, LY6G5C, CHRM4,
ZGLP1, GOLGA6A, CHRNA1, BTG4, IL17D, MINAR2, C10orf105, PRPH2, DMRTA2, PXT1, SFI1, ITGAM, BNC1, KLHL41, C8orf48, RPA4, TRPC7, MUC19, PAX9, COX8C, CIDEA, BARX1, TMF1, MRPL15, SERPINB4,
RENBP, EOMES, MOG, DENND2D, PRB2, KCNJ4, PRR7, LOXL4, CRYBB3, HS3ST6, VWF, PSD4, TBX3, FANCM, GPRASP1, OR9H1, SCNN1G, GPR31, ZSCAN18, RTN4RL1, ADAMTS9, MEIS2, DTD2, TAS2R5, PRR5L,
SPINT4, SPDYE2B, CCDC92B, NR1I3, EPOP, CD79A, JAML, LRRC66, MAGEB17, LMX1B, TRO, GADL1, SAMD15, SLC12A5, PPFIA2, ARR3, ST6GALNAC1, SARS2, SUOX, GCA, ZNF235, CNOT6L, CCDC175, NABP2, FGL1,
SLC39A4, CD38, CDH5, CYP26B1, FGR, MC5R, FKBP2, ACKR3, TPPP2, PENK, EVI2A, BSX, SCRT1, PTK6, SMIM10, KCNG2, GFRA3, MYRF, SLC25A34, MTUS2, SRGN, CD8A, ATP2B3, PTPN7, APOBEC3G,
APBA2, C1QTNF1, UFSP2, ITGB4, KIRREL2, MMP14, SCRT2, TRAF3IP3, SLC30A2, ABCG8, ASMT, ADGRF5, SHQ1, MAP3K5, ZNF284, APOL6, INHBB, CREG2, CYP1A1, RGPD5
